# CPC008 A549 6H-BRD-K77547509-10.0

Organism: Homo sapiens
Source: Enrichr library LINCS L1000 Chem Pert
Set type: genes differentially expressed after treatment with a drug or compound
Resource: https://clue.io/

Up-regulated or higher (108):
ABCE1, ACAA2, AKAP13, AKIRIN2-AS1, AKR1A1, ALPG, ARHGAP28, ASF1A, ATAD2, ATF4, ATN1, ATOSB, ATP1B2, ATP2A3, ATP2B3, BLOC1S1, BRD3OS, C2orf68, CA12, CALD1, CASKIN2, CCL7, CD53, CHCHD7, CLCNKB,
CLTA, CNOT8, CTNNA1, CTRB2, CXCL2, CYP2E1, DDX27, DEGS1, DHTKD1, DKFZP434A062, DLEC1, DRD1, DTNA, DUSP3, FERMT2, FOXN1, GABRQ, GPR173, GPR176, HAVCR1, HEATR1, HESX1, HMBS, HSPG2, HSPH1,
HUNK, HUS1, IDS, IFI44L, IFT81, IGFBP1, IL12A, IL22RA1, IQGAP1, ITCH, ITGA2, ITGA2B, ITGA4, ITPK1, KCND3, KCNJ12, KLHL26, KRIT1, KRT19P2, KRT31, LAMA2, LAMB4, LAMP2, LHCGR, MARS1,
MELK, NFIB, NOX1, NPR2, NR0B1, NR0B2, NRP1, PAGR1, PDIA5, PRNP, PTPRC, RASA1, RASGRF1, RETREG2, RGS10, SHTN1, SLC26A1, SMAD3, SYNRG, TAF4, TAF4B, TAPBPL, TBC1D1, TCF3, TGM2,
TM4SF1, TRAM2, WDR7, ZKSCAN4, ZNF16, ZNF329, ZNF821, ZNF83

Down-regulated or lower (67):
ARAP2, PCM1, UBR5, ECEL1, IL1B, PPP1R17, EPB41L1, TRIM38, ATXN7L1, PDGFRL, CEP57, ADCY2, AK2, ALG5, ATP6V0E1, DENR, PTK2, NFKBIE, CEP164, APPBP2, OSGIN1, ADO, GAS2, ARHGAP15, FAM153A,
IDS, CAPZB, BLM, RNF24, ELK4, TNFRSF4, OXSM, DDR1, PSMA7, CIB2, YWHAQ, UTP25, EPS8, SESN1, RBM34, FBXW12, PPP6R1, RC3H2, CHD3, CDH17, HNRNPH2, FKBP2, NRAS, CCL13, COG7,
FPR3, WASHC4, ACTL7A, ARHGAP22, CPNE6, NPRL2, CDK10, EDNRB, PRY, FOXO4, FAM149B1, KDELR2, FAM120A, LHX1, CAMSAP2, AMBN, BMP7
